Silenced gene: DCP1B
Species: Homo sapiens
Database: CM4AI KOLF21J CRISPRi Gene Perturbation Atlas, Harmonizome

Up-regulated genes (250):
USH1C, TMEM11, CWF19L1, ALG10B, ARFIP2, ENTHD1, SMIM9, WDR77, ADAP2, GOLGA6A, ICAM2, AIDA, NUP43, RASD1, RASSF10, ADRA1B, B4GALT2, SLC22A10, UBAP2, HES2, GRIN1, FAM228B, PTH2, ATP2B3, TINCR,
CYP2D6, USP17L2, SERPINB11, PDE6C, BAAT, TUBB4B, SPATA16, PKHD1, SLC27A1, CLEC2B, CLPB, LRRIQ4, GPR35, NUTM2B, SIAH2, SLC39A5, GOLGA6L4, CCDC166, NOXRED1, TRIB2, CCDC27, CIST1, PIP4K2A, OR10AG1, LMNB2,
ASTL, HSD17B2, DERPC, FCN1, STMND1, YIPF7, GBX2, C9orf152, PAF1, ZC3H12A, ZNF492, THOC1, PRDM1, ACVRL1, C1orf146, OVOL3, TMEM190, OCM, IL6, MS4A3, PGAP2, PPP1R11, PRR33, SERPINE1, LVRN,
TBXT, AGTRAP, RAET1E, MXI1, TEX48, H3C14, GFAP, EBLN1, CELF6, PGM5, APOD, EGR2, TM4SF4, RNASE11, KLK4, DQX1, LST1, PFN4, ARSF, MUSK, TOPAZ1, GARIN5A, VAX2, IFIT3, PDE7B,
ATOH8, ADGRE2, OPTC, CHRNB4, C3AR1, SLC60A1, LMX1B, SMIM31, HPSE, ZC3H11C, RGPD5, TM4SF1, SH2D4B, GRIN3A, CCDC198, DCUN1D4, PRR15L, HSPB6, MYL10, UPK3BL2, MUCL3, HMGN2, SERPING1, JAML, NPFF,
LIPJ, IFITM3, PLA2G2C, LPO, CHAT, ANKRD20A1, TIMM8B, ACKR2, RBMXL3, BEST1, MSMP, SRRM1, NCBP3, MYADML2, NPFFR1, RFX6, ZNF436, OR2B6, IDH3B, TLE6, KLHL35, STAG2, IL36R, ZNF723, ZNF730,
MCMBP, COL15A1, KRT86, CRYBB2, TDRD6, SMIM35, FEM1B, ARHGAP40, KCNJ9, CCDC62, PMFBP1, FCMR, SRRT, SLC38A10, C17orf113, CCL27, KY, PARP10, ADO, PI16, VGLL2, CLPS, ACP2, OR14A16, SMIM28,
SULT1A2, ERAP2, PSCA, RBM24, NMUR1, NDC1, ENPEP, ASIC4, SPMIP3, OR9Q1, LITAFD, PTCRA, UBE2QL1, SCGN, MROH8, GPR180, KLHL13, CX3CR1, SYTL4, PTGIR, ABLIM1, EPCIP, PMCH, TAS1R1, FAM149B1,
EXOC3L1, PROK2, OR52H1, MS4A4E, OAT, EFCAB3, OCLN, IP6K3, SEL1L2, SAA4, FHOD1, NDNF, PRSS38, PIP, ART1, AHNAK2, KAT5, ZC3H11B, SFXN3, ENTPD3, ABCC12, GMFG, CHIT1, SEMA4F, DRC1,
FAM221B, PYDC5, SIGLECL1, SMAP2, CACNG2, UNC13C, GCM2, NOTUM, SH3TC1, GDF7, UBE2J1, GATA3, FAIM2, FAM209B, ENDOU, CSTF1, WIPI2, STARD6, NUDT18, MFAP4, PRSS51, SIX3, BIN2, PAX5, MESP1
